# KCNK7

Organism: Homo sapiens
Source: Enrichr library LINCS L1000 CRISPR KO Consensus Sigs
Set type: genes differentially expressed after knockdown, knockout, mutation or overexpression of the named gene
Resource: https://maayanlab.cloud/sigcom-lincs/#/Download

Up-regulated or higher (240):
ABCA8 ABCG2 ABHD6 ACAT1 ACSL4 ADD3 ADH1B ADH1C ADH5 ADIRF ADPRM AGPS AGTR1 ALDH1A1 ANG ANXA1 APOD ARL3 ATP6V1C1 ATP8B4 BPGM BRINP3 BTG1 C6 CAMK2N1
CAST CAV1 CAV2 CCN2 CD163 CD59 CDC20 CDH1 CDO1 CFH CHMP2B CIB1 CLCA4 CLDN7 CLDN8 CLU CNR1 COG5 CROT CSTA CTNNB1 CUTA CXCL11 CXCL13 CYBRD1
CYP26B1 CYTIP DAZAP2 DEPP1 DHRS2 DHRS9 DKK1 DNAJB4 DNAJC6 DRC9 DSP DUSP11 EAF2 ECI2 ECM2 EFCAB11 EFNA1 EHHADH EIF5A ELF1 EREG ERLIN2 EVI2A F2RL1 FABP5
FABP7 FADD FAM169A FBXO11 FGB FKBP11 FXYD5 GABRP GADD45A GAPDH GAS1 GC GLOD4 GLUD1 GLUD2 GMDS GMFB GNAI1 GPM6B GPNMB GPR137B GSTK1 GSTO1 GTF2B HCCS
HMGCS2 HSPA6 HSPH1 HTR2B IER5 IFI27 IFT27 IGF2BP3 IGFBP6 IKZF1 IL33 INHBA IRF4 IRF6 ISG20 JAM2 JCHAIN KDSR KIFAP3 KLF6 KRT13 KRT14 KRT15 KRT17 KRT19
KRT5 KRT6B KRT7 KRT8 LEPR LTF LUM LXN LY96 MAFB MAGEA12 MAGEA3 MAGEA6 MARCKS MBD2 MDFIC MICB MPHOSPH6 MRPL15 MRPL39 MS4A12 MSMB MT1G MT1H MT1HL1
MT1X MYT1L NPY1R NR5A2 ORC5 OSR2 PCK1 PCTP PDE4B PDE4DIP PDGFRL PDK4 PDLIM1 PDZK1 PERP PEX2 PID1 PIGF PLAU PLGRKT PLPPR4 POSTN PPA1 PRNP PRR5
PSMA5 PSMC2 PSMD10 PTGER4 PUF60 RAB11FIP2 RAB29 RAI14 RAP2B RARRES1 RBM34 RGS4 RNF14 ROPN1B RRAGA RRS1 RUNDC3B S100A7 SAT1 SCN3A SERPINB2 SERPINB3 SERPINB5 SFN SFRP4
SLC26A3 SLC30A10 SMG8 SMIM8 SNAI2 SNAP25 SOD1 SPA17 SRI SRPX SSR3 STX8 TAF12 TANK TCTA TFPI TGIF1 THBS2 TLR4 TMEM14A TMEM176A TMEM176B TMEM50B TNNT1 TP53I3
TRHDE TRIM22 TRIM29 TST TUBB2A TXNL1 UGT2B28 UGT2B4 VPS4B VSNL1 WDR7 YPEL5 ZBED2 ZFP36L2 ZG16

Down-regulated or lower (245):
THOC2, PILRB, MLEC, JMJD6, MANSC1, FKBP10, KLHL23, CST3, CXCL14, WWC3, TMEM63A, SOBP, P3H4, TPM4, NUMA1, DGKD, CLDN3, TRAF5, PIK3C2B, ABCC3, COPS7A, EPHB2, SSBP2, SPRY2, NUSAP1,
FBXW12, GANAB, SLC7A5, FARP1, TESC, CCNB2, PRUNE2, MTRR, CNPY3, KCNK3, DNMT3A, SRPRA, SLCO4A1, NXN, ARG2, RNF167, REG1A, CELSR1, GAREM1, GPX3, MAT2A, SPRY4, ATP9A, CDKN1C, QPCT,
DEAF1, GSTP1, PRKCA, PDZD2, PPP1R3C, FCER2, KAZN, PLEKHA5, GAL, CYFIP2, HSPG2, PLXNB1, DACH1, LPP, GPR20, HLA-DPA1, CDH6, SMTN, PLN, TSPYL5, NINL, SLC25A36, ENC1, KANK1, CDR2L,
ECHDC2, DEGS1, AGR2, STUB1, ULK1, NFATC3, ALDH3A2, SFTPC, MICALL1, PGC, KPNB1, PHACTR2, TBL1X, ADGRL2, DES, NETO2, SCNN1A, TBC1D8, AUTS2, HLA-DQA1, GNAS, ROGDI, CPE, PARP8, LRP5,
COL9A2, OGDH, ALOX5, PAM, DVL1, SPINT1, GAA, CD320, WSB2, ANXA3, IMPA2, RBPMS, ZNF512B, P3H2, MYLK, CDS1, CEACAM5, DENND5A, LSM5, UNC13B, GUCY1A1, CAMK1, GSTT1, CEACAM6, FERMT2,
KIF5B, EXPH5, LTBP3, SLC35E1, NECAB3, STK39, ERBB3, CHD9, BCL11A, XAF1, EPHX3, TNC, TNS1, BIN1, BCAM, LCN2, MX1, FILIP1L, SHB, P4HB, KLK11, NME4, CBFA2T2, FBN2, CERS6,
SVIL, CUEDC1, PER1, NAPA, CA11, PRSS8, BSPRY, SFTPA2, PTGS2, MAP7, PMM2, PRKCB, PTK2, NADK, CIT, PGGHG, SPRY1, COL2A1, PEX10, FOXF1, HOMER2, PIN1, PROM1, PLLP, DCHS1,
KCNS3, ARHGEF4, ALDH2, SV2A, SFTPB, RBCK1, NAV2, USP7, MGRN1, SOX11, EMILIN1, PLBD1, SRC, CNPPD1, CLOCK, PCP4, SLC12A2, TGFBI, KANK2, AKAP8, MEIS2, FHL1, MPRIP, CUX1, IGFBP2,
LIMCH1, EPB41L4B, RGS5, SDC2, MX2, INPP5A, GAB2, FZD5, LEF1, HERC5, RETREG1, ABCG1, ARHGAP33, MXRA7, GDF15, LYPD1, LONP1, GPC4, PDHX, MYH11, GALNT7, PTP4A3, LAMA5, ACAT2, NQO2,
BST2, LGR5, DNAJA3, IFRD2, EMP2, CA2, PTPA, VWA1, CHRNA3, SRRM2, LTB, NDRG1, SCMH1, TRIM44, ZNF160, ZMYND8, REEP1, MN1, HAUS2, FLRT3
